Organism: Homo sapiens
Source: Enrichr library Sciplex Drug Perturbation Signatures 2025
Set type: genes differentially expressed after treatment with a drug or compound
Resource: https://jaspar.elixir.no/

Up-regulated or higher (499):
GOLM2, EDF1, UBE2K, SGPP1, ASCC1, TXNRD1, TMED10, UGCG, MAP2K5, MAPK14, ACSL3, BRD3, CLDN4, NAV3, GREB1, MAP3K8, GLCE, CLTC, PBX1, TASOR2, HSPA1A, UNC13B, H2BC5, RNF216, SLC43A2,
SERINC1, UBE2Z, STX12, NAV1, DHCR24, PPP2R2A, JAK2, LASP1, RABGAP1L, B3GALNT1, RAB11FIP1, BASP1, MAP3K3, RASEF, ARL6IP1, IGF1R, RPL37, STT3B, MCF2L, EIF4G3, IER3, PRKAR1A, ELP2, ST3GAL4, SLC2A1,
MGRN1, DLG5, MYL12A, CERS2, ZNF609, CLDN3, LARP4B, GREB1L, TM9SF3, FRS2, EMC3, PDPR, BAG1, ZC3H14, ERBIN, DCAF7, ARID4B, GSN, RPS6KB1, N4BP2L2, SEC16A, PSME4, SLC26A2, VAMP8, CMYA5,
ATP2A3, UGDH, TMEM117, DHX32, IL6ST, ADCY9, SYTL2, RABEP1, ZNF217, NPEPPS, RC3H1, GNAS, PKIB, RAD23B, RAB1A, RANBP9, CHPF, GDF15, CLSTN1, MAPK8IP3, MYLIP, PSMD5, CEP350, SSR4, ITPR2,
CPEB4, FAM107B, SLC35E2B, LARP4, KPNA6, SPDEF, EPB41L5, OS9, RSL24D1, UBXN4, PYGB, TMEM229B, UBA52, ETFA, PLEKHF2, ELF3, PPM1D, H2AC6, TMF1, GPHN, HSCB, ZFAND3, SH3BP5, MGAT4A, TSC22D2,
STARD10, H3C4, SCYL1, MYO1E, HERC4, PAN3, IRS2, SPATS2L, TMED3, SFTPA2, NECTIN2, ABTB2, TEX14, PRSS23, CSAD, RHBDD2, USP32, SSR2, LLGL2, KMT2A, ATP13A3, KMT2C, DST, FUT8, ABHD17C,
NAA25, HELZ, APPBP2, RPS5, GULP1, MYH9, TBX2, CHFR, EHMT1, MKNK2, PACS2, DTNA, ZFHX3, PSMD6, MARK3, AFF4, KAT6B, PDXDC1, PPP1R13B, MTDH, SGCG, ACTN4, SLC24A3, ADAMTS19, APLP2,
XBP1, CCNI, CDH18, FOXP1, ZFAND6, CDYL, COPB2, MYO6, SURF4, GAB2, CUL3, USP43, YIPF3, RPL18A, SPOPL, JUP, DCAF5, CLIC4, NR3C1, ELAPOR1, MYOF, THOC2, PLCB1, TMX1, ELOF1,
ATP6V1A, SEPTIN9, ZKSCAN1, VPS29, CD44, FZR1, PCYOX1, ACYP2, AAK1, HS6ST1, NUFIP2, UBR3, ATOSA, CCDC186, ATP8B1, BRD4, TMTC2, CCDC170, RPL39, BICDL1, FNDC3A, TRIQK, TJP2, FOXA1, PPIC,
LONRF2, NEDD9, ICA1, RBL2, FAF2, CRK, ARF4, GNAI2, FOXJ3, NRIP1, CHPT1, C1QTNF6, HECTD4, RFX3, BCL2, SERINC3, EPHA6, SQSTM1, OAZ1, CSDE1, GCH1, CSNK1A1, COBL, BICD1, XIAP,
SPINT2, CEMIP2, PDCD6IP, EEIG2, PRKAR2A, AFTPH, SYT10, MLXIP, TMEM120B, ATXN1, HIF1A, ARSD, DAG1, CD9, ATP5F1E, POLG2, OPHN1, AFF1, MED13, REEP3, KRT8, ADARB1, MACF1, RBM47, MBOAT1,
PMS2, DOCK1, FBP1, RPLP1, RICTOR, NQO1, GSK3B, FAM174B, MDGA2, FOSL2, CELSR2, PTPRG, SLC39A6, PPP6C, NUCB2, POLR2A, ISG20, MED13L, SLC12A2, ARFGEF1, SLC7A2, DNAJB6, ALCAM, MAPK8, POLR3C,
MYADM, GTPBP4, STK38, RAB5A, STAG2, CACNB2, LONP2, MANBA, NFE2L1, ESR1, FLNB, SYNPO2, B4GALT1, RPL30, TAOK3, CLMN, H2BC15, YME1L1, SCARB2, EEIG1, SLC25A16, PUM1, KDM5B, TFF3, EPB41L1,
CHST15, CPEB3, AP1G1, FAM241A, GLDN, KCNK6, COPA, OSBPL2, SND1, RHPN2, LRP10, TOB1, HIVEP3, ATP2A2, SLC19A2, BAMBI, STAT3, LAMA4, SNX24, OSBPL8, BSG, VPS53, SVIL, DCDC2, TRIM37,
STARD13, RET, SAP30BP, CTBP2, ZMYM5, ADAMTS9, LOC112694756, PPM1B, MYO16, TFAP2A, PHPT1, TTC6, SAMD8, TPM4, UBA1, CORO1B, TNRC18, HAGH, FIGN, ASTN2, EIF2S1, NHERF1, NOS1AP, OTUD7B, LARGE1,
UBC, SEC31A, DBT, MINK1, DSTN, ZSWIM6, MROH1, PTTG1IP, PDE8A, AEBP2, DSCAM, MVD, RASSF8, DUSP16, DOP1B, ANKRD50, RNF115, FBXW5, DDI2, PHF21A, PDCD4, ITM2B, P4HB, GGA2, VPS51,
BRAF, RPN2, MTSS1, SNX14, ALDH1A2, PIP5K1A, SPATS2, ABHD3, CLIP1, TAF15, CD81, ITSN2, LRRFIP2, ARHGAP24, PCNX1, ABCG1, RMND5A, THRAP3, ARRB1, TBC1D9, CCDC47, MAP4K3, SYTL4, UBP1, CALCR,
TAF7, JPT2, OCLN, NMD3, YWHAZ, MPP7, NPLOC4, FBXL17, MBTPS1, WWP1, ZCCHC8, SIPA1L1, TRPC4AP, HSPH1, TFF1, EIF2AK3, LPP, TBK1, NT5C2, SEMA3B, LITAF, NPDC1, SP3, PIK3R1, PIP4K2A,
AGR2, NANS, DAPK3, RAB30, TLE1, ABHD2, CLDN7, TMBIM6, MIDEAS, UBE2H, ERC2, MMAB, VPS13B, CCDC12, RGS22, ST3GAL1, SLC7A5, TMEM59, FLOT1, EVL, PDLIM5, SIAH2, PTPRN2, PIK3C2A, DOCK8,
SRGAP1, OSBPL10, ITGA2, S100A13, NT5DC1, GLCCI1, WIPF1, RAB10, ANXA7, RPL36, COX6C, MKRN1, SETD2, MLPH, CHST12, LOC102724023, LRRFIP1, NFAT5, MAN1A1, H2BC8, HSP90B1, BUD23, RMND1, TRAPPC9

Down-regulated or lower (499):
AARS1, ABCA12, ACBD6, ACTG1, ADAR, ADCY1, ADGRG6, ADGRV1, ADIPOR2, ADNP, AFG2A, AGO2, AHCYL2, AHNAK, AIG1, AK1, AKAP13, ANK3, ANKRD11, ANKS1B, ANP32B, AOPEP, AP3B1, APBB2, ARHGAP35,
ARID1B, ARTN, ASAP1, ASAP2, ASPM, ATAD2, ATAD2B, ATP5MC1, ATXN7L1, BARD1, BAZ1A, BCAS1, BCAS3, BIRC6, BLM, BMP7, BPTF, BRCA1, BRI3BP, BRIP1, BTBD9, CACNG4, CADM1, CADPS2, CALR,
CAMK1D, CAMK2G, CASK, CBX5, CCND1, CCSER1, CDK4, CDK6, CDKAL1, CDV3, CELF1, CENPP, CEP128, CFAP44, CFDP1, CHCHD3, CHD4, CLSTN2, CMIP, CMSS1, CNOT10, COBLL1, COL4A5, COMMD10, CPA6,
CREB1, CRIM1, CRYBG1, CTNND2, CTSD, CXXC5, CYBA, CYRIB, DARS1, DDX10, DENND1A, DHX40, DHX9, DIAPH1, DIDO1, DLC1, DLG1, DNAJC22, DNM2, DNMBP, DNMT1, DPH6, DPP8, DSPP, DTD1,
DYNC1H1, ECE1, ECHS1, EEA1, EEF2, EGR1, EHBP1, EIF2AK2, ELF2, ELOVL6, EMCN, EMP2, ENO1, ENSA, EPHA4, EPN2, EPS8, ERBB4, EVPL, EXOC4, EXOC6B, EXT1, EYA2, EZH2, FAF1,
FAM120A, FAM168A, FAM193A, FANCC, FANCL, FARS2, FBXW7, FCHSD2, FGF12, FMN1, FRMD5, FTH1, GABPB1, GABPB2, GALNT6, GAPDH, GARNL3, GATAD2A, GATAD2B, GIPC1, GLI3, GMPS, GNA12, GNA14, GNAQ,
GNGT1, GNPDA1, GPC6, GRHL2, GSE1, GTF2IRD1, H1-10, H2AZ1, H3-3B, HACD2, HACL2, HAT1, HCFC1, HEATR5B, HEATR6, HECW2, HELLS, HIP1, HMCN1, HMGB1, HNRNPA1, HNRNPAB, HNRNPD, HNRNPF, HS3ST3A1,
HSP90AA1, HSP90AB1, HSPA5, HSPA8, HSPA9, HSPB1, HUWE1, IFI6, IFT122, IFT88, IGFBP5, IMMP2L, INPP4B, IQANK1, ITGB4, JARID2, KAZN, KDELR1, KNTC1, KPNB1, KRT18, KRT19, KTN1, KYNU, LARP1,
LDLR, LDLRAD3, LDLRAD4, LGALS3BP, LIN52, LIN9, LMBR1, LMNB1, LRIF1, LRSAM1, LY6E, MACROD2, MACROH2A1, MAGI3, MALRD1, MAML3, MAP3K1, MAP3K20, MAPK1IP1L, MAPK6, MARCKS, MAST4, MAZ, MCM9, MDM2,
MDM4, MED12L, MGAT5, MGMT, MKI67, MKLN1, MLLT10, MPP2, MRPS18B, MRTFA, MSI2, MTHFD1L, MUSK, MYH14, MYO9A, NAALADL2, NAP1L1, NASP, NCAPG2, NCKAP5, NCOA2, NCOA3, NEBL, NECAB1, NEO1,
NFATC2, NHP2, NHS, NHSL1, NIPBL, NPM1, NPNT, NR2F2, NRBP1, NRCAM, NRG3, NSD2, NT5DC3, NTN1, NUBPL, NUCKS1, NUP210, ORAI2, OSBPL1A, OSBPL9, PA2G4, PABPC1, PARD3, PARD6B, PBRM1,
PBX3, PCBP3, PCDH7, PCM1, PCNT, PCSK6, PDS5B, PDXK, PFKFB3, PFKP, PFN1, PHACTR4, PKP4, PLEKHA6, PLXDC2, PMEPA1, POLA1, POLA2, POLE, POTEF, PPA1, PPM1E, PPM1G, PPP4R3A, PRIM2,
PRKDC, PRLR, PRPF40A, PRRT3, PSMA7, PSMC3, PSME1, PTMA, PTPN12, PTPN14, PTPRJ, PTPRK, PTRH2, PUS7, QKI, QSER1, R3HDM2, RAB22A, RAB31, RABL6, RACK1, RAD51B, RASGRP1, RBL1, RBM10,
RBM3, RBM39, RCOR1, RFWD3, RHOBTB3, RNASE12, RNF150, RNF24, RORA, RPL15, RPL31, RPL6, RPL7A, RPL8, RPLP2, RPS12, RPS14, RPS16, RPS17, RPS2, RPS21, RPS27, RPS6, RPS8, RPSA,
RRM2, RSF1, RSRC1, RTN3, S100A10, SACK1B, SAE1, SAMD1, SAP130, SASH1, SBF2, SCAF11, SCAI, SCAPER, SCD5, SCUBE2, SDK1, SEMA3C, SERBP1, SERPINA3, SETD5, SF3B2, SFSWAP, SH3D19, SHANK2,
SHISA9, SHROOM2, SIDT1, SIMC1, SIPA1L3, SKA2, SKIC3, SKIL, SLC16A6, SLC1A5, SLC38A12, SLC39A11, SLC4A10, SLC4A7, SLCO3A1, SLF2, SLMAP, SMAD3, SMARCA4, SMARCC1, SMC4, SMG6, SMURF1, SNRPB, SNX27,
SNX29, SOX4, SPICE1, SPIDR, SPIRE1, SRGAP2, SRPK2, STK24, STX8, SULF2, SUMF1, SUPT16H, SYNE2, SYT12, TACC1, TAF1, TANC2, TASP1, TBCD, TBL1X, TCF12, TCF25, TCF7L1, TCF7L2, TENM3,
TET2, TFDP2, THADA, THBS1, THRB, TK1, TMEM164, TMEM64, TMOD3, TMPRSS4, TMSB4X, TNFRSF12A, TNK2, TNPO2, TNPO3, TOP2B, TOP6BL, TPI1, TPR, TPT1, TRAP1, TRAPPC8, TRIM24, TRIM33, TRIO,
TRMT2B, TRPS1, TTC3, TTF1, TUBA1B, TUBB, TUBD1, TULP4, TXNIP, UBAP2, UBE4B, UBQLN1, UBR5, UBTF, ULK1, ULK4, UNK, USP13, USP34, UTRN, VAV2, VAV3, VCP, VMP1, VPS35,
VPS35L, VWA8, WDHD1, WDR4, WEE1, WNK1, WWOX, XPO1, XPO4, XRCC5, ZDHHC12, ZFP36L2, ZFP64, ZMYM2, ZMYND11, ZMYND8, ZNF280D, ZNF518A, ZNF652, ZNF791, ZNF804B, ZNRF1, ZRANB3, ZZZ3

Gene set: MCF7 DANUSERTIB 10UM 24H
